# PRKAR1B

Organism: Homo sapiens
Source: Harmonizome dataset LINCS L1000 CMAP CRISPR Knockout Consensus Signatures
Set type: gene perturbation
Association: gene-gene associations by differential expression of gene A following perturbation of gene B
Measurement: gene expression by L1000 assay

protein kinase, cAMP-dependent, regulatory, type I, beta. Cyclic AMP-dependent protein kinase A (PKA) is an essential enzyme in the signaling pathway of the second messenger cAMP. Through phosphorylation of target proteins, PKA controls many biochemical events in the cell including regulation of metabolism, ion transport, and gene transcription. The PKA holoenzyme is composed of 2 regulatory and 2 catalytic subunits and dissociates from the regulatory subunits upon binding of cAMP.[supplied by OMIM, Jun 2009] (NCBI Entrez Gene Database, 5575)

Increased expression (250):
HS2ST1, TMT1A, TFPI, TFF1, SLC39A8, CA2, SORL1, CXCL12, ADD3, DCXR, PLK1, VNN1, RAD23B, STK10, FABP1, NPTX2, CAMK2N1, SLC25A46, PI3, ANXA6, SCGB2A2, PDE2A, S100A7, NVL, PBK,
IGFBP1, SLC3A1, CIAO3, CPE, OLFM1, E2F2, RFC5, RARRES1, MAOB, PRKACB, MARCKSL1, ANO1, TMEM106C, FKBP5, HSD11B2, TMEM38B, TFDP1, C1orf115, TFF3, RNF138, PLEKHF2, TOMM34, SPARCL1, MFAP2, DPYD,
ESR1, EIF5A, ARL6IP1, TXNIP, MYBL1, MUC2, CCNA2, LMNB1, PID1, NANS, HOXC6, ITM2C, NHS, PITX3, CCNE2, CLCA1, SCGB1D2, STEAP1, CILP, PRPF4, ALDH3B2, LOX, ENOPH1, GAS1, COL10A1,
ASB13, DLK1, AEBP1, RLIG1, CDCA3, COPS7A, IGFBP4, CD99, UGT2B17, ATP1A1, ABHD10, UGT2B15, SKAP2, ASF1B, PROM1, GRAMD1C, CRABP2, AGPAT5, DCK, SERPINE2, TEX30, COL6A2, IGFBP2, HPRT1, GALNT6,
KLK8, ANPEP, PLXNC1, LGALS13, BNIP3L, PUF60, TIPRL, SUB1, CDC42, HSDL2, ERLIN2, EIF4EBP1, ADAM28, INSIG1, NEK2, ENPP1, BUB3, POGLUT2, COL3A1, KLK7, SLC6A8, MT1HL1, WT1, DERA, CPS1,
NID1, ATP2A3, NUSAP1, AK4, IGF1, ENPEP, THAP12, AHNAK, OIP5, NEK4, IFI16, CRELD2, DNAJC12, YEATS4, CRYBG1, ZG16, ZCCHC10, PCTP, TSC22D1, CCNB2, FCGBP, FST, HAL, AKR7A3, ARG1,
TEX10, HSD11B1, THY1, PXMP2, NAT1, SRSF6, MTFR1, SCGB2A1, CLEC2B, RPIA, KIF20A, PPP2R3C, FPGT, SPC25, ILK, NUCKS1, LZTFL1, GTSE1, TUBA1A, PTPRK, EMP2, HMMR, KIF14, IMPA2, HTRA1,
GREB1, IFRD2, ALDOB, SRPX, HOXB6, ADH1C, OAZ2, PEA15, DYNLT3, BCHE, LRRC40, TSPAN12, TMEM176A, CTNNB1, AQP9, SERPINA5, CAPZB, VTCN1, BIRC5, COL6A3, FOXM1, REXO5, CA12, AP1AR, CIRBP,
CBFB, NR2F1, UGT2A3, SHLD2, FABP4, PRKD3, H2AZ2, F2RL1, GANAB, UBE2D2, COMMD8, TMEM45A, CCK, CEP55, CPT1A, CD44, PCCA, SH3BGRL, SEPTIN11, LGALS4, TMX1, GBA3, ASH2L, CDC20, GAL,
USP22, TPK1, ST3GAL6, ITGA6, AP3S1, DEGS1, NHERF1, ASRGL1, DAXX, CXCL3, TBC1D9, SLC31A1, CPVL, APOA1, NR3C2, PHTF2, POLE3, NMU, PARPBP, MYRIP, HADHA, RMI1, SMARCB1, MT1H, LSM6

Decreased expression (250):
PCNA, FIS1, GNAS, HSPA1A, DYNLL1, KRT7, GRIA2, SMAD7, ALOX5AP, BMP2, TGM2, ZMYM2, CHAC1, TRIP6, MXRA7, LIMCH1, CRYAB, AUTS2, SIK1, SCD5, PGGHG, CADM1, CYP4B1, GSTP1, CHGB,
ATF3, TNNC1, GADD45A, AMOTL2, TGIF1, GABARAPL1, TM4SF1, FOSL2, LGR5, EGR1, TUBB2B, STC2, FNDC3B, RTN2, CXCL8, VLDLR, CEACAM6, GPRC5A, ACSL1, PGC, SCPEP1, MVP, POLR1D, HSPH1, TPM2,
PPP1R15A, NR4A2, TPD52L1, ENAH, ADAMTS1, MTCL1, BEX1, BEX4, S100A9, TGFBI, PDE4DIP, TALDO1, CHD7, LTF, IRS2, SCEL, LYN, EGR2, S100P, SLC75A1, AKR1B1, COCH, HACD1, AK1, DSTN,
PXDC1, ASNS, ECM1, CFB, STK26, VGLL4, PFKFB3, ZBED2, LRRN3, PLBD1, EPS8L2, SORBS2, CTSH, CHI3L2, CUX1, FKBP1B, SNAP25, GPC4, SFTPA2, ITGAM, LBH, PHLDA3, NXN, ANXA3, SPR,
GRN, MLLT3, SERPINB2, BIN1, OPHN1, SFTPB, MX1, SLC2A3, CTSE, MBNL2, HSPB8, S100A11, ANKRD11, UQCR11, NAMPT, CD163, CLIC3, DUSP5, ZEB2, TTN, TNS3, MET, ADAM10, JUNB, FGF9,
ALDH3B1, AKAP9, SLC7A5, XAF1, MYBPC1, TYROBP, GPNMB, LUM, LEF1, ITGA3, JMJD6, RNASE3, TENT5A, ADM, ACTC1, BAZ2B, FLRT3, IL1RN, ITGA7, GLS, CTSG, BTF3P11, PCDH9, SAMD4A, ATP5MF,
MPPED2, STAT6, SNHG14, EPB41L3, CITED2, TNFSF10, SIRPA, CBS, GULP1, REXO2, PUM3, SLA, RPS27L, GLRB, PDE4A, USP47, DNAJB2, EPHX1, CAPG, LARP6, NIBAN1, ZNF281, UCHL1, AKR1C2, HSPA2,
FRMD4B, HBEGF, TACC2, DMPK, MPHOSPH8, HMOX1, HOOK2, ACLY, LRRFIP1, GSN, RANBP2, FOSB, RGS1, SIRT3, COL9A3, FHL1, FSTL3, CNP, NDRG4, LY96, RBMS1, MICAL1, C1QA, CKM, PKM,
STK38L, TNNC2, CST7, PBX3, TNFRSF12A, MRPL33, FMO2, IFITM1, DST, CXCL13, GPATCH8, PLAAT3, GSTA4, RHBDF1, SOX11, PPL, PFDN4, PAM, LGALS3BP, RHOB, SAT1, ZMAT3, MAN2A1, SLC16A4, CCL18,
DDIT3, NKX2-1, HLA-A, PBXIP1, PANK2, MAPKAPK2, MAGI2, NEDD9, MS4A3, XIC, RNF44, CDKN1A, NR4A1, FMOD, S100A8, PRSS23, FYN, HBD, MYL6B, DKK3, VEGFA, MAGEA4, KLHL41, SH3YL1, CHMP2A

Link: https://ncbi.nlm.nih.gov/gene/5575
